Organism: Homo sapiens
Source: Harmonizome dataset LINCS L1000 CMAP Signatures of Differentially Expressed Genes for Small Molecules
Set type: small molecule perturbation
Association: gene-small molecule associations by differential expression of gene following small molecule perturbation
Measurement: gene expression by L1000 assay

Increased expression (91):
1060P11.3 A2M AARS1 ABLIM1 ACSL3 ALDH1A2 ASNS BAG3 BCHE BEX3 BHLHE40 C3 CACYBP CAPN6 CASP7 CD55 CDK2AP2 CEP57 CIAPIN1 CPM CRELD2 CSF2RB CTSH CXCL14 DDIT3
DDIT4 DHRS2 DLK1 DNAJA1 DNAJB1 DNAJB9 EFEMP1 FCGBP FKBP11 FOSL2 GNLY GUSBP11 HERPUD1 HMGCS1 HPGD HSP90AB1 HSP90B1 HSPA13 HSPA1A HSPA5 HSPA6 HSPA8 HSPB1 HSPE1 HSPH1
HYOU1 IGFBP5 IGHD IGHM IGKC IGKV1-5 IGKV3-20 IGKV4-1 IGL IGLJ3 IGLL3P IGLV1-40 IGLV2-23 IGLV3-19 JCHAIN LYZ MANF MZB1 PDIA4 PDIA6 PEG10 PEG3 PGC PHKA1 PKD1P1
POU2AF1 PSMF1 RAD9A RGS2 RPL10 S100P SCD SDF2L1 SERP1 TCEAL9 THAP11 TIMP3 TSPAN13 UGDH USP7 XBP1

Decreased expression (80):
- ACTG2 (actin gamma 2, smooth muscle)
- ADD3 (adducin 3)
- ADO (2-aminoethanethiol dioxygenase)
- AKAP12 (A-kinase anchoring protein 12)
- ALOX5 (arachidonate 5-lipoxygenase)
- ANOS1 (anosmin 1)
- ANXA2 (annexin A2)
- CAST (calpastatin)
- CAV2 (caveolin 2)
- CFD (complement factor D)
- CHGB (chromogranin B)
- CLEC11A (C-type lectin domain containing 11A)
- COL10A1 (collagen type X alpha 1 chain)
- CPS1 (carbamoyl-phosphate synthase 1)
- CST1 (cystatin SN)
- DDX10 (DEAD-box helicase 10)
- DDX3Y (DEAD-box helicase 3 Y-linked)
- DEPTOR (DEP domain containing MTOR interacting protein)
- DPYSL3 (dihydropyrimidinase like 3)
- E2F2 (E2F transcription factor 2)
- EGR3 (early growth response 3)
- ETV1 (ETS variant transcription factor 1)
- FABP5 (fatty acid binding protein 5)
- FAR2 (fatty acyl-CoA reductase 2)
- FHL1 (four and a half LIM domains 1)
- FOSL1 (FOS like 1, AP-1 transcription factor subunit)
- FST (follistatin)
- FSTL1 (follistatin like 1)
- GALNT3 (polypeptide N-acetylgalactosaminyltransferase 3)
- GATM (glycine amidinotransferase)
- GRB14 (growth factor receptor bound protein 14)
- HES1 (hes family bHLH transcription factor 1)
- HOXA10 (homeobox A10)
- HTATIP2 (HIV-1 Tat interactive protein 2)
- ID2 (inhibitor of DNA binding 2)
- IER3 (immediate early response 3)
- IGF2BP3 (insulin like growth factor 2 mRNA binding protein 3)
- KRT15 (keratin 15)
- KRT19 (keratin 19)
- KRT23 (keratin 23)
- LMO2 (LIM domain only 2)
- LXN (latexin)
- LY75 (lymphocyte antigen 75)
- MAP7 (microtubule associated protein 7)
- MMP1 (matrix metallopeptidase 1)
- MSRB2 (methionine sulfoxide reductase B2)
- NAV3 (neuron navigator 3)
- NEBL (nebulette)
- NEFL (neurofilament light chain)
- NID2 (nidogen 2)
- NPTX2 (neuronal pentraxin 2)
- NR2F2 (nuclear receptor subfamily 2 group F member 2)
- NRN1 (neuritin 1)
- OLFM4 (olfactomedin 4)
- PDE9A (phosphodiesterase 9A)
- PFKP (phosphofructokinase, platelet)
- PHLDA2 (pleckstrin homology like domain family A member 2)
- PHYH (phytanoyl-CoA 2-hydroxylase)
- PLAT (plasminogen activator, tissue type)
- PROM1 (prominin 1)
- PTGDS (prostaglandin D2 synthase)
- QPCT (glutaminyl-peptide cyclotransferase)
- RFTN1 (raftlin, lipid raft linker 1)
- RHOBTB3 (Rho related BTB domain containing 3)
- RPS4Y1 (ribosomal protein S4 Y-linked 1)
- RRAGD (Ras related GTP binding D)
- RTN2 (reticulon 2)
- S100A11 (S100 calcium binding protein A11)
- S100A8 (S100 calcium binding protein A8)
- SCGB2A2 (secretoglobin family 2A member 2)
- SERPINE2 (serpin family E member 2)
- SLC1A1 (solute carrier family 1 member 1)
- SPARC (secreted protein acidic and cysteine rich)
- SUV39H1 (SUV39H1 histone lysine methyltransferase)
- TCN1 (transcobalamin 1)
- TIPARP (TCDD inducible poly(ADP-ribose) polymerase)
- TMSB15A (thymosin beta 15A)
- UCHL1 (ubiquitin C-terminal hydrolase L1)
- VCAN (versican)
- WASHC4 (WASH complex subunit 4)

Set: BRD-A19500257_geldanamycin_MDAMB231_3_h_1.11_um
